Organism: Homo sapiens
Source: Enrichr library LINCS L1000 Chem Pert
Set type: genes differentially expressed after treatment with a drug or compound
Resource: https://clue.io/

Up-regulated or higher (66):
CYP2C9, AGRN, AOX1, UTP25, QTGAL, CEND1, APMAP, PPIL2, CDH17, COPS8, LAP3, ZNHIT6, ADAR, ZNF783, CYP2A7, ABCA5, ZNF91, DENR, AP1S1, CFH, KCNJ12, TLR5, CDC14B, ANKRA2, DAP,
PSMG1, BEX4, NR0B1, NMT1, FBXO9, TGFB2, C2CD2L, EI24, IL17RC, LDAH, INF2, P4HA2, APOE, NR0B2, AURKA, CRISP1, CCL19, CCND2, TMEM230, IL16, EPS8L1, OTUB1, C1QB, ZNF79, ENPP1,
ZNHIT2, PGGT1B, FAH, C1QA, CLIP1, XK, ADCYAP1, ESRRA, ACO2, ATP2B1, BNC2, CDK1, NEU2, NOTCH1, NIBAN1, ABCA6

Down-regulated or lower (64):
APOBEC3G, CALY, ADD3, LIMK2, PTPN1, CDKN2D, DLD, POU4F3, HBB, CDC5L, POP4, RMC1, EBP, HTRA1, ZC2HC1C, MAPKAPK2, RECK, EIF4E, PRDM14, HNRNPL, CAPZB, GATA2, ACSBG1, KDSR, EIF5A,
PPP1R7, ARHGAP33, DMAC2L, ANXA2P3, C2, PRDM2, CLEC7A, CNOT6, DYRK1B, ASRGL1, ADGRE5, RPL23AP7, FGFR3, PCM1, UBE3C, MAPRE2, PLXNC1, IFNA14, ELAVL1, RANBP9, DENND3, FOXG1, NTRK2, TACC2, ARHGAP32,
AKT1, PSD4, PEBP1, ATP6V1C1, PTPRK, CD7, CX3CL1, NUMA1, FTSJ1, RFX5, ELF4, GAPDH, EFHD1, LYRM1

Gene list: CPC014 A375 6H-BRD-K01436366-10.0
